Set: LJP006 MCF10A 3H-selumetinib-10
Species: Homo sapiens
Database: Enrichr library LINCS L1000 Chem Pert
Set type: genes differentially expressed after treatment with a drug or compound
Resource: https://clue.io/

Up-regulated or higher (27):
ADD3 SORD HSPA1A VAV3 MFAP3L DPT LRRN3 CRYAB PIP5K1B CXCL12 GREM1 TSC22D3 EFEMP1 GLUL REEP5 NUPR1 PID1 IKBKE TUBB6 CRISPLD2 ID2 RGS2 QPRT TSPAN13 MTSS1
TNS1 TXNIP

Down-regulated or lower (77):
- CAMK2N1 (calcium/calmodulin dependent protein kinase II inhibitor 1)
- OSBPL3 (oxysterol binding protein like 3)
- PCNA (proliferating cell nuclear antigen)
- EGR3 (early growth response 3)
- AREG (amphiregulin)
- SERPINB2 (serpin family B member 2)
- ETV5 (ETS variant transcription factor 5)
- SERPINA1 (serpin family A member 1)
- ZFP36L1 (ZFP36 like 1 zinc finger CCCH-type)
- EPHA2 (EPH receptor A2)
- FHL2 (four and a half LIM domains 2)
- SPP1 (secreted phosphoprotein 1)
- DUSP5 (dual specificity phosphatase 5)
- EGR1 (early growth response 1)
- CARD10 (caspase recruitment domain family member 10)
- COA1 (cytochrome c oxidase assembly factor 1)
- DUSP4 (dual specificity phosphatase 4)
- MAFF (MAF bZIP transcription factor F)
- IER3 (immediate early response 3)
- S100P (S100 calcium binding protein P)
- FOSL1 (FOS like 1, AP-1 transcription factor subunit)
- ANXA3 (annexin A3)
- HES1 (hes family bHLH transcription factor 1)
- MMD (monocyte to macrophage differentiation associated)
- CST1 (cystatin SN)
- DUSP6 (dual specificity phosphatase 6)
- TRIB1 (tribbles pseudokinase 1)
- BHLHE40 (basic helix-loop-helix family member e40)
- IGFBP2 (insulin like growth factor binding protein 2)
- PHLDA2 (pleckstrin homology like domain family A member 2)
- MEF2C (myocyte enhancer factor 2C)
- LDLR (low density lipoprotein receptor)
- SPRED2 (sprouty related EVH1 domain containing 2)
- TFF1 (trefoil factor 1)
- HBEGF (heparin binding EGF like growth factor)
- TACC2 (transforming acidic coiled-coil containing protein 2)
- SCGB2A1 (secretoglobin family 2A member 1)
- RFTN1 (raftlin, lipid raft linker 1)
- TRIB3 (tribbles pseudokinase 3)
- LIF (LIF interleukin 6 family cytokine)
- ODC1 (ornithine decarboxylase 1)
- JAG1 (jagged canonical Notch ligand 1)
- F2RL1 (F2R like trypsin receptor 1)
- LAMB1 (laminin subunit beta 1)
- ADORA2B (adenosine A2b receptor)
- FJX1 (four-jointed box kinase 1)
- NT5E (5'-nucleotidase ecto)
- IL1B (interleukin 1 beta)
- ARL4C (ARF like GTPase 4C)
- TRIB2 (tribbles pseudokinase 2)
- EMP1 (epithelial membrane protein 1)
- ARHGEF2 (Rho/Rac guanine nucleotide exchange factor 2)
- GDF15 (growth differentiation factor 15)
- MMP9 (matrix metallopeptidase 9)
- VEGFA (vascular endothelial growth factor A)
- SCGB1D2 (secretoglobin family 1D member 2)
- MYC (MYC proto-oncogene, bHLH transcription factor)
- NOP16 (NOP16 nucleolar protein)
- PLAUR (plasminogen activator, urokinase receptor)
- STX1A (syntaxin 1A)
- CCN1 (cellular communication network factor 1)
- PHLDA1 (pleckstrin homology like domain family A member 1)
- NRGN (neurogranin)
- SPRY4 (sprouty RTK signaling antagonist 4)
- HMGA2 (high mobility group AT-hook 2)
- SOX9 (SRY-box transcription factor 9)
- ZFP36 (ZFP36 zinc finger CCCH-type)
- SERPINE2 (serpin family E member 2)
- EREG (epiregulin)
- SPRY2 (sprouty RTK signaling antagonist 2)
- STEAP1 (STEAP family member 1)
- NPAS2 (neuronal PAS domain protein 2)
- CLC (Charcot-Leyden crystal galectin)
- ETV1 (ETS variant transcription factor 1)
- SMAD3 (SMAD family member 3)
- HHEX (hematopoietically expressed homeobox)
- DNAJA3 (DnaJ heat shock protein family (Hsp40) member A3)
